Gene set: RMC-6236_C32
Species: Homo sapiens
Database: Harmonizome dataset Tahoe Therapeutics Tahoe 100M Perturbation Atlas
Description: RMC-6236 perturbation in C32 cell line (Tahoe Therapeutics)
Set type: drug perturbation
Association: gene-drug perturbation associations by differential expression of gene following drug perturbation
Measurement: gene expression by RNA-seq

Increased expression (100):
IGFBP3, VIM, FN1, SFTPA2, HSP90AB1, MT2A, ENO1, EEF2, FTH1, HSP90AA1, IFI16, AKAP12, ATP2B4, SERPINE2, LOC102724023, B2M, LDHA, CD44, KTN1, IGFBP5, STAT1, ATP1A4, NPM1, CENPF, ACTN1,
SRRM2, TSC22D1, PLIN2, ITPR2, PPFIBP1, IFI6, TPR, MKI67, TXNIP, APLP2, MYH9, SOX10, LGALS3, NRP2, EIF4G2, NFE2L1, CAMSAP2, PCBP2, SCARB2, ADM, PPP1R15A, STRIP2, HNRNPA1, LAMB1, EIF2AK2,
PHLDA1, RNASE12, DSTN, LEF1, RPS2, FRMD4A, RHOBTB3, CD74, PRRC2C, VEGFA, CDH19, SOX4, IFITM1, SVIL, ZFP36, MSN, TOP2A, UTRN, ARRDC3, RPS12, PALM2AKAP2, ADAR, YWHAG, ZC3HAV1, RPL37A,
SON, SPARC, RCAN1, YBX1, DCBLD2, HMGA2, BHLHE40, DST, PHC2, PLEC, RHBDF2, PARP14, SYNE2, BAZ1B, SET, WWOX, SETBP1, SERPINA3, SPTBN1, PLEKHA4, BOD1L1, GAS7, UACA, FLNA, PRKDC

Decreased expression (100):
- GAPDH (glyceraldehyde-3-phosphate dehydrogenase)
- HSPA5 (heat shock protein family A (Hsp70) member 5)
- SCD (stearoyl-CoA desaturase)
- NDRG1 (N-myc downstream regulated 1)
- MKLN1 (muskelin 1)
- ERO1A (endoplasmic reticulum oxidoreductase 1 alpha)
- MDM2 (MDM2 proto-oncogene)
- IMMP2L (inner mitochondrial membrane peptidase subunit 2)
- VGF (VGF nerve growth factor inducible)
- FNDC3B (fibronectin type III domain containing 3B)
- NLGN1 (neuroligin 1)
- PTK2 (protein tyrosine kinase 2)
- PHF21A (PHD finger protein 21A)
- TANC2 (tetratricopeptide repeat, ankyrin repeat and coiled-coil containing 2)
- CDC73 (cell division cycle 73)
- FYN (FYN proto-oncogene, Src family tyrosine kinase)
- MAGI2 (membrane associated guanylate kinase, WW and PDZ domain containing 2)
- NBAS (NBAS subunit of NRZ tethering complex)
- KMT2E (lysine methyltransferase 2E (inactive))
- RBMS3 (RNA binding motif single stranded interacting protein 3)
- TRIM2 (tripartite motif containing 2)
- TBC1D22A (TBC1 domain family member 22A)
- UBR5 (ubiquitin protein ligase E3 component n-recognin 5)
- GDF15 (growth differentiation factor 15)
- NAMPT (nicotinamide phosphoribosyltransferase)
- PTTG1IP (PTTG1 interacting protein)
- KMT2C (lysine methyltransferase 2C)
- KIRREL1 (kirre like nephrin family adhesion molecule 1)
- RHEB (Ras homolog, mTORC1 binding)
- RBPJ (recombination signal binding protein for immunoglobulin kappa J region)
- PRKRIP1 (PRKR interacting protein 1)
- NEDD4L (NEDD4 like E3 ubiquitin protein ligase)
- IFRD1 (interferon related developmental regulator 1)
- SRPK2 (SRSF protein kinase 2)
- TMEM123 (transmembrane protein 123)
- KDM5B (lysine demethylase 5B)
- FMNL2 (formin like 2)
- UBE2H (ubiquitin conjugating enzyme E2 H)
- POLR2A (RNA polymerase II subunit A)
- SCFD2 (sec1 family domain containing 2)
- HELZ (helicase with zinc finger)
- CUX1 (cut like homeobox 1)
- COPA (coat protein complex I subunit alpha)
- GPC6 (glypican 6)
- CHSY1 (chondroitin sulfate synthase 1)
- RNF24 (ring finger protein 24)
- RFX7 (regulatory factor X7)
- CNOT2 (CCR4-NOT transcription complex subunit 2)
- INSIG1 (insulin induced gene 1)
- MEF2A (myocyte enhancer factor 2A)
- COG5 (component of oligomeric golgi complex 5)
- NPR2 (natriuretic peptide receptor 2)
- CDK14 (cyclin dependent kinase 14)
- MARK3 (microtubule affinity regulating kinase 3)
- TPD52 (tumor protein D52)
- RAB7A (RAB7A, member RAS oncogene family)
- SNTB1 (syntrophin beta 1)
- RYBP (RING1 and YY1 binding protein)
- ZNF292 (zinc finger protein 292)
- PITPNC1 (phosphatidylinositol transfer protein cytoplasmic 1)
- PDK3 (pyruvate dehydrogenase kinase 3)
- PAN3 (poly(A) specific ribonuclease subunit PAN3)
- SLC25A36 (solute carrier family 25 member 36)
- PABPC1 (poly(A) binding protein cytoplasmic 1)
- CD109 (CD109 molecule)
- IGF1R (insulin like growth factor 1 receptor)
- GNAS (GNAS complex locus)
- TAC4 (tachykinin precursor 4)
- ARID2 (AT-rich interaction domain 2)
- FUS (FUS DNA/RNA binding protein)
- MAML3 (mastermind like transcriptional coactivator 3)
- OXR1 (oxidation resistance 1)
- DENND1A (DENN domain containing 1A)
- WSB1 (WD repeat and SOCS box containing 1)
- REV3L (REV3 like, DNA directed polymerase zeta catalytic subunit)
- TNFRSF19 (TNF receptor superfamily member 19)
- TBL1XR1 (TBL1X/Y related 1)
- INPP4B (inositol polyphosphate-4-phosphatase type II B)
- ZMYND8 (zinc finger MYND-type containing 8)
- WDR45B (WD repeat domain 45B)
- EGR1 (early growth response 1)
- ANKRD11 (ankyrin repeat domain 11)
- EPS8 (EGFR pathway substrate 8, signaling adaptor)
- NCOA7 (nuclear receptor coactivator 7)
- HSPG2 (heparan sulfate proteoglycan 2)
- RLF (RLF zinc finger)
- NUP58 (nucleoporin 58)
- FOXJ3 (forkhead box J3)
- CALU (calumenin)
- PRELID2 (PRELI domain containing 2)
- PDIA4 (protein disulfide isomerase family A member 4)
- PTPRM (protein tyrosine phosphatase receptor type M)
- PACSIN2 (protein kinase C and casein kinase substrate in neurons 2)
- RAB1A (RAB1A, member RAS oncogene family)
- NAV2 (neuron navigator 2)
- TMEM263 (transmembrane protein 263)
- PAFAH1B1 (platelet activating factor acetylhydrolase 1b regulatory subunit 1)
- BACE2 (beta-secretase 2)
- HSP90B1 (heat shock protein 90 beta family member 1)
- PTPRJ (protein tyrosine phosphatase receptor type J)
